Organism: Homo sapiens
Source: Enrichr library Sciplex Drug Perturbation Signatures 2025
Set type: genes differentially expressed after treatment with a drug or compound
Resource: https://jaspar.elixir.no/

Up-regulated or higher (497):
KMT2E SEC63 AFG1L ADNP UBE3C FARS2 PTMA ZMYM4 MRPS18B C1QBP RPS9 ARHGAP24 USP1 ATP1A4 TM2D1 SET CA8 MRPL42 KCTD20 EIF3G RPL14 CAPZB DIAPH3 LMBR1 CAPN15
MUSK PDE7A CNKSR3 MGA DDOST DSG2 MTHFR UBAP2 CPED1 SUZ12 DCAF1 AHI1 RPL15 TUBB YWHAB ILF3 RPS4X LOC112694756 VIM RHCE NCAPG2 UGGT1 SRSF10 SPTBN1 PDIA6
ACTG1 POM121 VPS54 HMGB1 CTSC PHIP COX6C TRIM37 KRR1 THOC2 SNRPA AMPD3 APOE CDK6 RPL7L1 TLK1 EIF4B SACK1A VPS72 SLC12A2 YWHAE SNRNP200 OGFOD1 PGPEP1 PTBP3
SNU13 NUP205 ACVR1 RNF157 TARS1 EIF3I RPL23 SEC31A DEK MLLT10 P4HB EIF3B HSP90AA1 GAPDH NCOA1 NFE2L1 TOP2A POTEF DCBLD2 CD2AP MTDH HBG1 MYBL2 IARS2 RPL4
DST CDC45 SRPRA ARID1A CCDC88A ABCC4 FNBP4 RPL37A CYBC1 DHX9 NAA15 NOL8 LMAN2 VEPH1 ACER3 MACROH2A1 PRKCA STMN1 PPP1R9B DLG5 TNFRSF1B KIF5B SENP6 KDM1A NONO
PKP4 NOP58 RNF213 IGF2R ACSM3 MAML2 LGALS1 ZDHHC14 MAPK1 RPS11 PDLIM5 HNRNPC GATD1 ATP11C SF3B5 SMC4 TLK2 MTPAP ACTN4 NR2F2 ABCF2 EEF2 OXCT1 ZNF768 RPS17
RPL37 GALE SLC25A37 SORCS1 EIF4G1 PCDHB11 RPL21 TRIM33 SRMS MTIF2 PIEZO1 ADGRL1 RBM15 LARP1 CCT4 PRPF8 SLC25A21 NECTIN2 CNTNAP2 XPR1 FARSA CDC73 TXN2 TPI1 RAB27A
KIF18B TAFA2 SMARCA5 SUPT20H SCAI CDC42 RESF1 SLC1A5 TMSB10 TMEM41A PLEC TSEN2 STXBP5 CCND3 SAMD4A LRRC58 TAF1 TACC3 KPNB1 MRPL30 DMXL2 CHD7 GSPT1 VTI1A RO60
WDR36 SPIDR ESYT1 GART KDELR1 MAST2 RPSA UBC TMEM268 KTN1 ATP5F1B NAP1L1 PTBP1 CDC37 RPS7 OAZ1 ZC3H13 SERBP1 POLR1B HDLBP MKI67 PRPF40A MDH2 BTG1 DNAJC2
NFIA ERBIN EIF4G2 FUCA2 HEATR1 UBAC1 TGFB1 ARHGAP11B RPL34 CALR FBXO11 RPL5 TFRC GINS1 ARHGAP15 HSPB1 H4C3 MIA3 IGSF1 MGAT5 H3-3B EZR AK8 SFTPA2 COX8A
RPS29 PLEKHA5 ADGRV1 YME1L1 MDH1 LGR4 RPLP0 FLNA NUP153 HMOX2 HNRNPA2B1 ABO GNAI3 PTP4A2 ZFR ABCC1 RNF10 LRPPRC SETDB2 TUBB6 PNKD CYP20A1 AKAP9 MOB3A HERC2
TPM4 EEF1A1 CEP250 RPS3 PITX1 PAICS CPEB1 LIMS1 MRPL13 HSP90AB1 TBC1D5 CASP8AP2 ATAD2 TUG1 SMG9 PIAS2 SFPQ RAB10 WWOX KDM4C RPL32 SQLE SF3A3 NUP210 HAT1
ATP2B1 HNRNPA1 RPL18 FXYD5 PWWP3A HMG20A RPN2 CCDC18 COX5B ZBTB7A CCT5 FGF13 NUP62 AP3D1 RACK1 PRAME AP2B1 IQGAP1 RPLP1 ANKS6 BSG SEPTIN6 ZC3H18 BABAM2 HAUS2
HOMER2 ST8SIA6 IGF2BP1 ACSS2 PFN1 PCM1 PEAK1 KAT6A ENO1 TCERG1 NDUFS6 UTRN SORT1 EPB41 BCAT1 CEP89 NASP PPP4R3A GRN NUCKS1 UBR3 HDGF PSMD2 LOXL2 ATAD3B
SLC6A8 MARCHF6 STX18 HERC1 NMT2 PCMT1 ATP5MC3 MRPL40 SPPL2B NR3C1 AKAP8L SERF2 GDI2 RIPOR3 ZNF652 MTPN PPIB CUX1 RPL30 PICALM FBXO42 PTPRJ ITGA5 ATP5MK FAM193B
EIF3A H4C8 NOC2L SCG3 KIF20B MACO1 NSD1 AMFR AK2 HNRNPU GNB1 RPL13A APPBP2 TMEM116 TMEM164 NMU RSRP1 COPA PHACTR2 PLIN2 RPL27 SSR2 UBTF SORBS1 BUB3
RSL1D1 HIC2 CAPNS1 HNRNPK HNRNPAB MICAL2 BRD4 ST3GAL2 TPX2 OTUD4 FOXK2 PFKFB4 RPL8 FANCC LMNA MSH3 BTAF1 TUFM WDR62 L2HGDH NDUFB9 PRRC2C SBNO1 GLO1 NDUFB2
TMOD3 HNRNPD ANKRD12 ATP11B CORO1C FTL RPS8 PA2G4 CLCN3 FOXRED2 HMGB2 HIPK2 CD151 BDP1 SCD FBL TXNIP GPR107 PSMB1 MRPS11 VGF SLC43A3 RPL11 COPG2 TCAIM
SF3B1 DHDDS MTBP HILPDA DESI2 ZNF106 USP15 KRT18 ASXL1 RPS5 PHF20 SLC25A15 DNAH14 FAM78A CLSPN NGLY1 SMARCC1 PRKDC SDF2L1 INSIG1 TMBIM6 PPT1 EEF1D RPS21 MYCBP2
BMP2K DDX56 BRCA1 TACC1 IQGAP2 MED13L BST2 CD3D RPS6 RNASE3 SLC25A1 DGCR2 ARRB1 ESYT2 NACA KIF2A TSR1 DHCR7 TAC4 DDX17 ZBTB38 ROCK2

Down-regulated or lower (500):
USP48, SETD3, TTC7B, ELP2, USP32, EIF4G3, ITCH, UBR2, LTBP1, UBR1, REL, RAB7A, WDR1, REST, OSBPL9, RIOK3, FAM168B, SLC2A3, GMPS, DCP1A, KATNBL1, PLCL1, POLE2, REV1, GNGT1,
ATF7IP, ZNF804A, PRR11, RBM20, TSLIG1, SLC35D4, RFX3, TET3, NR2C2, CENPC, BZW2, DCP2, INTS4, SUGP2, NRBF2, YEATS2, IBTK, ARID1B, SUN1, ZNF277, MOB3B, FAF2, YLPM1, TRIB3, LARS1,
GLMN, TOP2B, STXBP1, MAU2, SUPT3H, CDK7, LONP2, CYRIB, CBFA2T2, DENND5A, MMS22L, FBXL20, MTOR, NRDC, UBE4B, ACADM, PUM1, FAM168A, ATF7IP2, MARK4, NBEAL1, TIAM2, CEP192, WDR45, GSK3B,
AARS1, NEK1, TCAF1, HECTD1, NCOA3, RELN, TSC2, RAB6A, PRKRIP1, MFN2, COG5, TELO2, SEC11A, ADGRE5, NR1H2, CYB5R4, NLK, ZBTB35, TUSC3, AGAP1, FAM222B, SOS1, PIK3CA, MVD, JMJD1C,
NUP133, VCL, MEIOB, SUSD1, MMAB, HBG2, MORF4L2, ARIH1, WWC2, PRKCB, ZCCHC7, ADCY8, ATG14, FXR1, NFAT5, SRPK1, PPP3CA, MCM3AP, EIF2B3, CHEK2, RTF1, BIRC6, DNAJC9, ASPH, GMPR,
ST6GAL1, SLC44A5, NFE2L2, CDC27, GPATCH8, GSTCD, VMP1, UBXN4, GLG1, PRKD2, TMEM120B, SIL1, TAPBP, NMRAL1, NUMB, TAF2, SLC6A6, ZNF846, TFCP2, RMND1, INO80, CHD9, ITGAV, HBS1L, IFNGR2,
FAM135A, ZFC3H1, ZNF326, FUBP3, RAB8B, TTLL10, TPST2, TAF15, CHCHD3, IQCB1, PXDN, DROSHA, RUBCN, IKBIP, LMO2, FBXW7, UBE2L3, NIBAN1, ZFPM2, DMD, ARFGEF1, FBXL13, ADD1, PIP4K2A, CARD11,
TAF1D, NIPBL, QRICH1, CTDSPL2, EHBP1, NLRP1, RPS6KA5, CCSER2, PAFAH1B1, XPOT, YES1, CAMKMT, ATG10, SETX, SPAST, TFB1M, IMMP2L, PPP6R2, METAP2, MICU1, KPNA4, MBNL2, HSPA5, ANTXR2, CREB5,
SHTN1, SIK3, TRPC4AP, TYW1B, KHDRBS1, MED15, P2RX1, AAGAB, MCAM, LIN28B, PSPC1, MCPH1, ACAP2, TBC1D4, ELF2, FDPS, PPP3CB, CFDP1, ALDH1A2, ATG2B, RTN3, FBXW11, THRAP3, SRPK2, CBL,
PCDH9, XPO5, PITPNM2, MSN, SUMF1, LYRM4, MAP4, PTGFRN, CDH12, CEP85L, SNAP29, GAPVD1, GPHRA, TTC17, DNAJB6, CCDC57, WNK1, ZZEF1, LRRFIP2, FHIT, PRKAR2B, WRN, MDC1, PITPNB, CSPP1,
RPL3, SEC24B, KMT5B, OSBPL8, CYTH3, ELOF1, DCAF5, GPHN, E2F3, OSBPL3, PHTF2, WASL, RHPN2, GFPT1, ARID4B, DLG1, CADM2, BRAF, BRWD1, RALGAPA1, CELF1, PCSK7, KLHL22, NETO2, ECPAS,
GOSR1, MAPK8IP3, CHD1, HAUS6, TSG101, SH2B3, TRAK1, AVL9, LIMK1, KCNK1, PPA2, PHYKPL, SDHC, CASS4, CLASP1, PIP5K1B, USP25, PTGER3, FNDC3B, RABGAP1L, BLTP1, XPC, PAIP1, USP39, UBE2D2,
DLGAP3, SIPA1L1, PDE8A, RANBP9, CD46, ERI1, CAMK2G, CCDC91, NFXL1, RFWD3, VPS39, RAP1B, GPCPD1, IGF2BP2, ABL2, FAM193A, SFMBT2, MYO1D, GFOD1, OGDH, MYO18B, EML2, IGF1R, RB1CC1, HP1BP3,
TMED3, PLCB1, SLC39A11, SMC6, AAK1, PELI1, PRMT3, BAZ1B, DIAPH1, RERE, VOPP1, ETV1, MAP3K5, WDR59, KRIT1, TAOK1, ARHGAP6, NEDD4, LRP12, RAB1A, HBZ, ANXA2, URB1, FAM13B, SEC14L1,
GCLM, XRN1, RPS24, MAN1A1, PFKFB3, RC3H1, EVI5, ACAD10, MKRN1, CALN1, TBCK, MFSD11, VDAC2, PPARGC1B, ARL15, WASF2, PLCD1, MACC1, ELOVL5, HPCAL1, CERS6, MBD5, B3GALNT2, FER, ACSL4,
RORA, STAT2, R3HDM1, DCAF10, MED27, STX5, TPM3, DNAJC11, CCM2, SLA2, EXOC4, TMEM50B, SLC16A1, MED12, TNIK, ACYP2, TENT2, SLC7A11, LDLR, NQO2, UBR5, KSR1, SND1, GRB10, N4BP2L2,
CHD6, BTBD7, SNX8, ZC3HAV1, KLHL24, VPS13B, TEAD1, CDKAL1, KCTD11, KYAT3, PPP4R3B, PHLPP1, TTC28, BCAS3, BICD1, KMT2C, SPTAN1, SNX9, RFX2, ATP7A, REEP3, ZNF148, PUS7, RANBP10, MAP3K20,
EPM2AIP1, NCAM2, CFAP161, TYW1, PHF14, KDM3B, GGPS1, ABL1, PPHLN1, APTX, RBM33, FBXO28, MTMR3, TLN1, DCAF6, EIF4EBP1, MAN2A1, LNX1, BBX, SMYD3, SRRM2, NOL4L, BLVRB, ATP13A3, ANXA7,
ZFAND3, JAK1, LUC7L, NOL10, MKLN1, RNF38, PRKCI, PIK3CB, IGBP1, NCOR2, NSMCE2, BAZ1A, ANKIB1, PHTF1, KDM2B, MRPS10, EEA1, CUL5, LRBA, DSCAM, CTBP2, AIG1, FNDC3A, ARFGEF2, INTS10,
SOX6, DNPEP, SMCHD1, TOM1L1, UGGT2, STRN3, CCAR1, UPF3B, EIF2S3, ABHD3, PITRM1, CAPN2, DHX15, PRKX, EPRS1, PIGU, SLCO2B1, HSP90B1, SSH2, SMG1, PLEKHB2, CLOCK, FAR1, VKORC1L1, ZNF318

Gene list: K562 CARMOFUR 10UM 24H
